# RSBN1L

Organism: Homo sapiens
Source: CM4AI KOLF21J CRISPRi Gene Perturbation Atlas, Harmonizome

Up-regulated genes (290):
FAM149A, MTX2, COA3, TPM2, PDIA3, KCNT1, ST6GALNAC2, APLP1, OVCH2, FADS6, LCP1, CD48, ALG10B, NPAS2, RHOBTB1, CCNO, EMID1, OLFML1, TTC22, PCDHGA3, HCFC2, GATA2, GSKIP, GGT5, TPPP3,
CHIT1, GARIN1A, ACR, RBBP5, SPOCK2, PRPSAP2, TPTE, TMPPE, PSMD13, REN, IRAG2, ENTPD3, SLC4A1, GTF2F2, SH3GL1, DNAJC22, KLRF2, NXPE3, FAM187B, RFPL1, ZG16B, VTA1, GPR150, CD19, PCDHGA12,
CX3CL1, EGFLAM, PCDHB9, USP26, MPP4, PAQR6, MLANA, SOX10, RGS13, SERPINE3, PLA2G4D, CFAP100, CD300LG, PELI2, ELAVL4, FGF13, ANKRD65, RAD51AP2, KLRF1, KCNN4, C22orf31, H3-5, C2orf78, GRID2, PDE7B,
SLC9A3, CD70, GREP1, ERAP2, AIFM3, CASQ1, OPTC, UBTF, MEIKIN, PCDHGA2, UNC93A, CTAGE4, PAOX, FBH1, ADAT3, LAMP5, NR5A1, MAGEA12, TMOD2, BTNL2, RASSF6, C7orf57, HSPB9, C10orf90, TEX52,
GDA, SESN2, KLHDC7B, THAP1, ZNF253, MIOS, CORT, TAAR6, MZB1, SUN3, EOMES, RNF227, PMP2, TAS2R19, ACKR2, PIK3CB, SUPT20HL2, EDN3, FOXA2, SPMIP8, NTRK2, PARP10, GGT6, WFIKKN2, FAIM2,
RIPK3, NEMP2, TSSK1B, RELN, B4GALT2, CA6, ELP4, TCERG1L, NAPSA, SLC2A5, NOTUM, CNTF, LYZL6, LRRN4, ZCCHC12, MYH13, SLC22A24, ART4, ELK4, CFAP141, SOX18, TCAP, ANKRD30B, CD79B, UBQLN4,
TMEM18, TGM1, UGT2B7, PADI4, VN1R1, RTP1, ATOH8, SLC7A13, FBXO30, TMEM238L, OIT3, ASPDH, CXADR, CDH22, ESRP1, UBP1, LPIN3, CELF1, POSTN, ELL3, TMEM130, THRSP, ACTR3C, MED21, SURF2,
CIDEA, CD69, PLIN1, PCDHA2, SGCA, RNF111, CLCN6, CELA2A, ITPRID1, KCNAB3, ALDH3B1, HMGB4, ARHGAP20, PAX6, C20orf204, GSG1, TNRC6B, UBQLN3, SEMG1, GOLGA6L4, FADS3, WFDC13, RLN3, MT1M, S100A1,
SMIM36, MESP1, PAX7, TLE6, TNNC2, HES2, GIPC3, ABLIM3, NIM1K, H2BC1, MIER3, GNGT2, TMEM255A, CAGE1, TMEM156, MYOT, MROH5, HTRA4, ITGB7, DENND1B, VAPA, TMEM272, GPR22, MCM5, IL22RA1,
CD27, LRRC43, C10orf67, CXCR6, H4C12, SYCE3, GSDMC, PDYN, KNG1, PYCR2, MTHFD2, GREM1, KCNJ4, PDILT, IRX4, PTPN7, VPS13C, POU5F2, C6orf118, MOS, GPR26, NKX6-2, FGL2, PDE6A, EBF2,
SDS, SNTN, NKX2-6, GBA3, CCDC192, NHLRC1, PTP4A1, LKAAEAR1, WSB1, POPDC2, MS4A13, RB1, RPL3L, PAK1, CLRN2, UBE3A, CPLX3, PARP8, FGF10, SIM2, SLC7A9, SIRT7, CCNB3, ASCL5, GRIA2,
CAPN8, PI16, PRRT4, CD80, TMEM176A, SMIM38, QRFPR, NET1, NT5C2, ADGB, TMIGD2, FPR1, LDHC, HLF, LANCL3
